Organism: Homo sapiens
Source: Enrichr library L1000 Kinase and GPCR Perturbations
Set type: genes differentially expressed after knockdown, knockout, mutation or overexpression of the named gene
Resource: https://clue.io/

Up-regulated or higher (300):
A4GNT, ABCA4, ACRV1, ACSL4, ACSM5, ACTL7B, ADAM28, ADAM29, ADAMTS8, ADGB, ADISSP, ADRA1A, AHI1, AKIRIN2-AS1, ALX3, AMOT, ANKRD36BP2, APOC4, ARHGAP26, ATP8B1, ATXN7L3B, B4GALNT1, BAZ1B, BBS9, BCL3,
BECN1, BRS3, BZW2, C19orf73, C1orf115, C1orf21, CA5B, CAAP1, CACNA1G, CALD1, CARF, CCDC121, CCDC30, CDH19, CDH9, CDK14, CELF1, CER1, CHD2, CHGB, CNTNAP1, CNTNAP3B, COLEC10, CPN2, CRAT,
CTNNBIP1, CYLC1, CYP11B2, CYP4A11, DAP, DAPP1, DBT, DDB1, DDR1-DT, DLGAP1, DLGAP2, DMD, DNAJB14, DNAJC28, DPH5, DRICH1, EDA, EDEM2, EED, EHMT2, EIF5B, EPB41L4A-DT, EPHA3, EPN2, FABP2,
FADS2, FAM182B, FAM204A, FBL, FBXO4, FBXW11, FDXR, FOCAD, FOLH1, FOXO3, FPGT, FRMD4A, FTO, FUT7, FYN, GCFC2, GCNT4, GFOD2, GJA5, GNA11, GNA14, GNAI1, GNB1L, GPATCH2L, GPR12,
GRM2, GRM5, H4C1, HCCS, HGH1, HIGD2A, HLA-F-AS1, HOXB2, HOXD9, HRH4, HUWE1, ICE1, IFT122, IFT54, IL1RAPL2, IL3, KCNJ5, KCNK15, KIAA0509, KIF17, KIF24, KNL1, KNOP1, KPNB1, LAMC3,
LDAH, LILRB5, LINC00312, LINC00339, LINC00588, LOC100130354, LOC100507164, LOC257152, LOC284244, LOC389906, LOC57399, LOC647070, LRP2BP, LRRC37BP1, LTF, LYL1, MAGEA8, MAGEB3, MAGEB4, MALT1, MAPK4, MAPK8, MATK, MAU2, MCAT,
MGAT4C, MILR1, MLANA, MORC1, MSH6, MTM1, MYCNOS, MYO7B, NARF, NCAM2, NGDN, NIPAL2, NPC1, NPHP1, OMG, ONECUT1, OR1E1, OR6A2, OR7A10, OR7A5, OR7C1, OSBP, OVOL2, PCDH11X, PCDH7,
PCDHGB5, PDE4B, PHF20L1, PIK3C3, PIN4, PITX1, PKD1L1-AS1, PKD2L2, PLD1, PLIN2, POM121L9P, PPP4R3A, PRDM14, PREP, PREX2, PRIM2, PRKCE, PSMD12, PTK2B, PTPN1, PVRIG, PXDN, QTMAN, RAB30, RAVER2,
RBFA, RBM26, RBMY2FP, RFX3, RIMS2, RIMS3, RNF122, RNGTT, RPL19, RPL27A, RPL35A, RPL37, RPL38, RPRM, RPS24, RPS2P45, RPS6KA6, RREB1, RRH, RTF1, S1PR1, SATB2, SCARB1, SCUBE3, SCYL2,
SEPTIN6, SEZ6L, SIGLEC6, SIX2, SLC1A3, SLC39A9, SLC4A5, SLC6A5, SMARCC1, SMIM8, SNX13, SOX18, SP4, SPIN2A, SPINT3, SPP2, SPR, SSTR4, SSX5, ST8SIA5, STARD7, STK11, STRADA, SUPT4H1, SUV39H2,
SYCE1L, SYCP1, SYT12, TASL, TEP1, TESPA1, TEX14, TEX41, TFR2, TIAM2, TIMM8A, TLE2, TMC5, TMEM177, TNNI3K, TOP3A, TP53, TPR, TRIM48, TRIP11, TRMT11, TRMT61A, TRMT9B, TTC9, TTF1,
TUBAL3, UBE2Z, UBL3, UBOX5, UNG, URB1, VASP, VPS53, YLPM1, YTHDC2, ZBED4, ZBTB3, ZBTB33, ZFP64, ZFP69B, ZNF205-AS1, ZNF214, ZNF223, ZNF480, ZNF493, ZNF551, ZNF562, ZNF571, ZNF606, ZNF695

Down-regulated or lower (300):
PRDM2 PPIL2 TBC1D10B DCAKD BOK MATN4 XBP1 NAT8B NFATC4 CALM1 PAX5 RPS10 CABP1 MAPK13 RPL30 RASA3 PHF2 ANXA13 KPLCE ZNF276 CSK PHEX MUSK TREH CCDC82
ASAP3 FUBP3 GRM1 PPP4R2 IVL SSTR1 CARD10 OPRL1 CEACAM3 CIITA CAT CLDN11 TMEM238L TPT1 ARR3 ILK KEL GPR37L1 RRM1 ST3GAL2 MPZ SLC22A2 GZMM ANXA2P3 VSTM4
SNTB2 SHH POFUT2 KCNQ4 SLC12A4 SYT13 C5orf22 GALK1 MAF BRINP3 TUB HTR6 BFSP2 PIWIL2 CARD14 MPP3 NRF1 INCENP RPN1 CTNS ABHD6 SNCB AMBN LRP5L PEAK1
COG5 SSH1 ELN SMPD3 TRAPPC10 RPS18 MLL4 TSR3 SGF29 PLSCR2 FH KIAA1661 SNRPA1 PACS2 CTSL FOXL1 MAP3K10 SLC22A11 LINC01565 NMRK2 FBXL8 AMELY ZNF235 APPL2 TNFSF8
TSC1 ATG4B CPNE6 XYLB RPL41 SZRD1 CRYBB2 DDR1 PDZD7 ENTPD2 PZP KAT6A ARIH2 RPS29 GRIK5 VWA7 SLC8B1 ICAM1 STMN1 GIPC2 NUMA1 CDX4 EOLA2 EPB41L1 SLC16A8
EEF1A1 HRH1 NSD3 LILRP2 MAP6D1 DRD4 IKBKB OSBPL10 SCAND2P TXNRD2 SH3TC2 ZCCHC4 CASR KLK15 MNX1 MYH13 DRAP1 CTC1 PSMD9 MMS19 CRTC1 WNT1 SYDE1 PLA2G2E NAGLU
GUCY2D EMX1 BORCS6 EBAG9 SLC6A4 ATP6V0C WNT4 ZNF41 POMC PDIA4 GIP FGF3 GMEB1 EEF1AKMT2 NOTCH3 TM7SF3 LRP1 ATXN7L1 SPSB3 PTPN9 PYGO1 REEP5 TPRA1 HRAS TUBA1A
NOCT OAZ3 TPH1 AIFM1 GALR3 NOL8 ABCA3 LOC100129648 PRG2 CDK5 IQSEC2 MLST8 CDK10 BLVRA PTPRS ADCY8 HROB NPPC CCNL1 GDE1 MEAK7 RPLP1 SSR1 PPCDC RPL7A
CTNNA3 CCDC134 LAMA1 MTHFR HEYL TYRO3 DNAJB12 EDEM1 HRH2 OR7C2 AP1M2 GTF2A2 GLT8D2 TUBA8 MBL1P NPY2R PRDM16 KCNK7 GDF15 CGGBP1 MSRB1 ATP8B2 RBM48 SEMA3B SPOCK2
GRIN1 MGAM PPT2 TMEM39A LOC730101 IFNB1 PIDD1 RPS6 KCNC4 CCSER2 NCR2 RPS19 OXCT2 SLC37A4 RECQL5 RPLP0 MGAT3 PPIA DISC1 SLC25A42 RERGL PGM5 SDHB HSPA9 SGMS1
DCAF15 REPS2 PRDM4 MYL3 CST8 BORCS8 INSRR CMA1 TRMO CCNL2 FN1 SH2D3C OGFOD2 ASMTL-AS1 CDK4 SLC18A1 DHX30 CYP2A7P1 ADARB2 HTR3B TBX19 PCBP3 MFAP2 KLK5 SPDL1
CHRNE TRMT2B DDB2 POLR1HASP GOLGA8B CT55 CCRL2 CHRNA1 PHLDB1 MUS81 LMTK2 RPL32 HYAL4 ANKLE2 UCP3 ZNF536 LGALS3BP ASMT DGKA TBL2 NUDT18 SAP30L KCNJ6 NRDC MVP

Gene set: MKNK1 knockdown 96h HEPG2
